Organism: Rattus norvegicus
Source: Enrichr library DrugMatrix
Set type: genes differentially expressed in rat or human cells and tissues after a compound
Resource: https://ntp.niehs.nih.gov/drugmatrix/

Up-regulated or higher (273):
Abcb6, Abcc2, Abcc3, Abcf2, Acaa1b, Acadvl, Acox1, Acsl4, Acsm2, Acy1, Adi1, Adora3, Afg3l2, Auh, Ahcy, Ak3, Akap4, Akr1a1, Akr1c14, Akr1d1, Akr7a3, Alas1, Aldh3a2, As3mt, Atp5f1c,
Atp5f1d, Atp5mc1, Atp5mc3, Atp6v0e2, Banf1, Bckdhb, Bkgd, Bnip3l, Bola3, Btf3, Bzw1, C17h6orf62-ps1, C18h18orf32, C1qbp, C1qc, C9, Cacybp, Cavin3, Ccdc47, Ccl22, Ccl6, Cdh17, Chordc1, Chpt1, Cisd1,
Clu, Cmbl, Cops4, Cops9, Coq8b, Cox10, Cox7b, Cpt2, Creg1, Ctsd, Cyb5a, Cyp1a1, Cyp1a2, Cyp2c6, Cyp2e1, Cyp3a23-3a1, Cyp3a9, Dars1, Dcxr, Ddc, Decr1, Degs1, Dlat, Dohh, Dusp3,
Echs1, Eci3, Eif2s2, Eif5, Emc3, Enc1, Enpp2, Ephx1, Exosc5, Fam111a, Fam162a, Fbl, Fetub, Fkbp11, Fkbp1a, Fmo5, Ftcd, Gadd45a, Gck, Gclc, Gclm, Gda, Gemin6, Glod5, Glyatl2,
Golga7, Gpnmb, Gpx2, Grhpr, Grpel1, Gsap, Gsr, Gsta2, Gstm1, Gsta3, Gstp1, Gstt3, Hadhb, Herpud1, Hmgcr, Hmgn1, Hmox1, Hprt1, Hrg, Hspa5, Hspa8, Hspb8, Hspe1, Iah1, Icam1, Immt,
Inmt, Insig2, Ipo7, Kcna2, Klf15, Kti12, Lgals8, LOC120102456, Manba, Marchf6, Mcrip2, Mif, Mrpl14, Mrpl17, Mrpl30, Mrps18b, Mrps35, Msmo1, Ncln, Ndufa10l1, Ndufb11, Nlgn2, Nomo1, Nop9, Nploc4,
Npm1, Nptxr, Nqo1, Nsun2, Nudt7, Orm1, Osgin1, P4hb, Pabir1, Pah, Pecr, Pef1, Perp, Pgk1, Pgrmc1, Plaa, Plk2, Pnpla2, Pole4, Pon1, Popdc2, Ppa1, Ppcs, Ppif, Ppp4r3a,
Prps1, Psat1, Psma1, Psma4, Psma5, Psma6, Psmb3, Psmb4, Psmb7, Psmc4, Psmc5, Psmd12, Psmd13, Psmd2, Psmd3, Psmd4, Psmd5, Psmd6, Ptpn11, Pum3, Rab11a, Rab5if, Rack1, Ran, Rbis,
Rbpms2, Rdh16, Reep6, Retsat, Rexo2, Rfx7, RGD1563521, RGD1564906, Rheb, Rnf10, Rnf139, Rnh1, Rpl10, Rpl10a, Rpl12, Rpl23, Rpl29, Rpl6, Rps10, Rps20, Rps3a, Rps6, Rpsa, Sar1b, Sccpdh,
Scp2, Sdhb, Sdhd, Selenbp1, Selenop, Sephs1, Serp1, Shfl, Slc22a1, Slc22a18, Slc25a10, Slc3a2, Slc40a1, Slc48a1, Snx3, Spcs3, Srm, Srsf5, Srxn1, Stbd1, Stmp1, Sult1e1, Dst, Tardbp, Tbce,
Tcp1, Tfrc, Tmem14c, Tmem205, Tmem97, Tprg1l, Tpsb2, Tsku, Tubb4b, Txn1, Ube2z, Ubl3, Ubqln1, Ugdh, UGT1A6, Ugt2b15, Ung, Uqcrh, Usp14, Usp5, Vps29, Zfp354a

Down-regulated or lower (327):
Asgr1, Rab29, Aadac, Tram1, Cops6, Nsdhl, Map2k5, RGD1565889, Flna, Fbxo9, Ier2, Csrp1, Hsd17b6, Gckr, Nek7, Crym, Rnase4, Serping1, Glul, Slc16a1, Tmbim6, Use1, Serpind1, Otc, Canx,
Acadl, Dio1, Vps25, Reln, Nipsnap3a, Fads1, Upb1, Cp, Gnmt, Serf2, Hadh, Fads2, Apoc1, Fabp1, Hao2, Cxxc5, Bri3, Hmga2, Ppp1r3c, Rnls, Rps8, Rbm8a, Pdia3, Pyroxd2, Vkorc1,
Urah, LOC302085, Lamp1, Asic3, Itih3, Cdc50a, Maob, Tsc22d1, Pacc1, Clpx, Fasn, Rps15, Rarres2, Acadm, Ang, Smpd1, Fgb, Ube2b, Apoe, Nr1h4, Insyn1, Cyp3a18, Nt5e, Kat2b, Abcc6,
Irf2bpl, Sod1, Serpina10, Sephs2, Apcs, Swi5, H1f0, Idi1, Bmal1, Cdkn1a, Slc37a4, Mgmt, Slc2a2, Atp5mc2, Nedd8, Lrp1, C4bpb, Tnfrsf9, Sparc, Erp29, Lipc, Pklr, Rdh7, Mtarc2, Rbp1,
Stard10, Slc25a30, Pnp, RGD1309362, Pemt, Cyp51, Nipsnap1, Proc, Eef2, Rcl1, RT1-Da, Fth1, G6pc1, Alas2, RGD1565157, Slu7, Baat, Rdh5, Fmo1, Sult1a1, Cyp2a2, Prph, Cyp2f4, Prodh2, Nfe2l2,
Gjb1, Rdh11, Copb2, Mtarc1, Kynu, Unc45a, Hsd17b2, RGD1561181, Ldhal1, Btg2, Serpina3c, Slc66a2, Srsf11, Slc19a2, Tln2, Rps17, Ctsc, F10, Alad, Pccb, Egfr, Chac1, Tspan12, Lcat, Gbe1,
Enpep, Tgoln2, Nedd4, Apoa5, Mpnd, Klkb1, Rrp7a, Dpys, Alb, Fabp7, Ghdc, Mgst1, Slc6a13, Mgat4b, Apoa1, Tpt1, Adtrp, Cyp2c11, Tst, Selenof, Echdc2, Slc25a25, Zfp36l1, Cpt1a, Calm2,
Myh9, Wfdc2, Secisbp2l, Prkd3, Abcb11, Cdip1, Arhgef19, HSD3B, Ddx54, Capn15, Pck1, Pttg1ip, Asgr2, Sdc2, Slco2b1, Fbxw5, Hsd17b7, Gdi2, Dgat2, Plekhb1, Dnase1l3, Wbp1l, Timm8a1, Cfi, Oaf,
Acaa2, Slco1a1, Rhoa, Col4a1, LOC120101643, A2m, Cdo1, Cr1l, Spp2, Abca8a, SULT1C1, Tm4sf4, Tmed9, Plpp3, Pdia5, Lsr, Nr0b2, Slc22a7, Prelid1, Zfand6, Tuba1b, Acad8, Jtb, Xylb, Dlc1,
Anapc11, Churc1, Prdx4, Ibsp, Mvd, Trap1, Eef1b2, Psme1, Lhpp, C3, Slpi, Rnf128, Mcee, C2, Atp6ap2, Ephx2, Nnt, Fahd2a, Sumo3, Serpina3n, Cd8b, Slc38a2, Comt, Rida, C4bpa,
Pigr, Park7, Yipf1, Uox, Cyp4f6, Avpr1a, Htra1, Urod, Mpc1, Apoa2, Depp1, Acly, Notch2, Plg, Gldc, Pgap6, Cpb2, Pgrmc2, Shmt2, Cth, CES5, Sult2a1, Nr3c1, Pkdcc, Vegfa,
Slc10a1, Ldha, Rrbp1, Cyp2c22, Ndufa3, Sec11a, Azgp1, Snrnp25, Zfp36, Ammecr1l, Khk, Dpyd, Rnf130, Itih4, Helz2, Pnrc1, Bola1, Nme3, Tmem176a, Tmem256, Srd5a1, Sub1, Nrep, Vtn, Cib2,
Serpina3m, Fh, Hsd3b7, Pts, Pon2, Aadat, Hp, Pmvk, Crem, Cd302, Adh1c, Ccdc126, Crot, Gk, Pfkfb1, Atp6v0b, Stac3, Rpl39, Sc5d, Ca3, Txndc15, Hmgcs1, Cd74, Csad, G0s2,
Hhex, Hacl1

Set: Zileuton-450 mg/kg in Corn Oil-Rat-Liver-1d
